Set: Norepinephrine (hydrochloride)_HepG2/C3A
Species: Homo sapiens
Database: Harmonizome dataset Tahoe Therapeutics Tahoe 100M Perturbation Atlas
Description: Norepinephrine (hydrochloride) perturbation in HepG2/C3A cell line (Tahoe Therapeutics)
Set type: drug perturbation
Association: gene-drug perturbation associations by differential expression of gene following drug perturbation
Measurement: gene expression by RNA-seq

Increased expression (100):
SERPINA1 APOB FN1 EXT1 PLCB1 GPC3 APOA2 SAMD4A GAPDH FAM107B PDLIM5 ANKRD1 DOCK4 TPT1 DST SVIL TM4SF1 PAWR ITPR2 SERPINE1 MBNL2 LRRTM4 ITGA2 AHR PABPC1
VCL ZBTB20 NKD1 PTCHD4 LMCD1 MAN1A1 SDC4 FOXP1 CCL20 FTL LYZ KRT23 ATP1B1 ACTG1 MBNL3 RALGAPA2 IGFBP1 FAT1 TRIM26 PERP ASAP2 FMNL2 CADM1 MAML2 KIF21A
ROCK2 SERPINA3 TNFRSF21 LIMS1 GAREM1 EPAS1 ERRFI1 CRY1 CRIM1 LAMC1 TFPI TNFSF14 KIF1B LDHA GPAM RPS24 SORBS1 RPLP0 DHRS3 SCD DHRS2 GK TGFBR2 TCIM GLS2
ENAH KLF6 BPTF ALPK2 ABTB2 GLIPR1 IER3 IGF2BP2 ITGAV MYO1D MYO1E CALM2 KALRN DAAM1 A2M AKAP9 SLC9A1 NEDD9 ARIH1 SLC2A3 SLC38A2 PALLD CALM1 TBC1D8 RASA2

Decreased expression (100):
- IGF2 (insulin like growth factor 2)
- AKAP12 (A-kinase anchoring protein 12)
- TF (transferrin)
- HSP90AB1 (heat shock protein 90 alpha family class B member 1)
- FNDC3B (fibronectin type III domain containing 3B)
- VEGFA (vascular endothelial growth factor A)
- DTNA (dystrobrevin alpha)
- EEF2 (eukaryotic translation elongation factor 2)
- HSP90AA1 (heat shock protein 90 alpha family class A member 1)
- ENO1 (enolase 1)
- RPS6 (ribosomal protein S6)
- HSPD1 (heat shock protein family D (Hsp60) member 1)
- RPL3 (ribosomal protein L3)
- RUNX1 (RUNX family transcription factor 1)
- HNRNPU (heterogeneous nuclear ribonucleoprotein U)
- GBE1 (1,4-alpha-glucan branching enzyme 1)
- PCBP2 (poly(rC) binding protein 2)
- RPL23 (ribosomal protein L23)
- NDRG1 (N-myc downstream regulated 1)
- TNS1 (tensin 1)
- HSPH1 (heat shock protein family H (Hsp110) member 1)
- ASPH (aspartate beta-hydroxylase)
- APLP2 (amyloid beta precursor like protein 2)
- AGAP1 (ArfGAP with GTPase domain, ankyrin repeat and PH domain 1)
- RBPJ (recombination signal binding protein for immunoglobulin kappa J region)
- ROBO1 (roundabout guidance receptor 1)
- MSI2 (musashi RNA binding protein 2)
- P4HB (prolyl 4-hydroxylase subunit beta)
- SPTBN1 (spectrin beta, non-erythrocytic 1)
- EEF1A1 (eukaryotic translation elongation factor 1 alpha 1)
- EIF4B (eukaryotic translation initiation factor 4B)
- ATP10A (ATPase phospholipid transporting 10A (putative))
- KCMF1 (potassium channel modulatory factor 1)
- RBM39 (RNA binding motif protein 39)
- PTTG1IP (PTTG1 interacting protein)
- HSP90B1 (heat shock protein 90 beta family member 1)
- GOLGA4 (golgin A4)
- NPM1 (nucleophosmin 1)
- EIF3A (eukaryotic translation initiation factor 3 subunit A)
- UACA (uveal autoantigen with coiled-coil domains and ankyrin repeats)
- HSPA5 (heat shock protein family A (Hsp70) member 5)
- RPLP1 (ribosomal protein lateral stalk subunit P1)
- RPS6KA3 (ribosomal protein S6 kinase A3)
- PLEC (plectin)
- MTSS1 (MTSS I-BAR domain containing 1)
- STC2 (stanniocalcin 2)
- MTHFD1L (methylenetetrahydrofolate dehydrogenase (NADP+ dependent) 1 like)
- NGLY1 (N-glycanase 1)
- HELZ (helicase with zinc finger)
- ARID4B (AT-rich interaction domain 4B)
- ANKRD10 (ankyrin repeat domain 10)
- RPS3 (ribosomal protein S3)
- RPL5 (ribosomal protein L5)
- PARD3 (par-3 family cell polarity regulator)
- SESTD1 (SEC14 and spectrin domain containing 1)
- PITPNC1 (phosphatidylinositol transfer protein cytoplasmic 1)
- HOOK2 (hook microtubule tethering protein 2)
- GSE1 (Gse1 coiled-coil protein)
- PCCA (propionyl-CoA carboxylase subunit alpha)
- TOMM20 (translocase of outer mitochondrial membrane 20)
- QKI (QKI, KH domain containing RNA binding)
- RPL27 (ribosomal protein L27)
- BIRC6 (baculoviral IAP repeat containing 6)
- LOC112694756 (uncharaterized LOC112694756)
- NFE2L1 (NFE2 like bZIP transcription factor 1)
- ANKRD11 (ankyrin repeat domain 11)
- RPL36 (ribosomal protein L36)
- RPL26 (ribosomal protein L26)
- BNIP3L (BCL2 interacting protein 3 like)
- CP (ceruloplasmin)
- FAM13A (family with sequence similarity 13 member A)
- PFKFB3 (6-phosphofructo-2-kinase/fructose-2,6-biphosphatase 3)
- PLEKHA1 (pleckstrin homology domain containing A1)
- FERMT1 (FERM domain containing kindlin 1)
- RERE (arginine-glutamic acid dipeptide repeats)
- FOXK2 (forkhead box K2)
- SLC11A2 (solute carrier family 11 member 2)
- PTK2 (protein tyrosine kinase 2)
- RPS12 (ribosomal protein S12)
- ZHX2 (zinc fingers and homeoboxes 2)
- RPLP2 (ribosomal protein lateral stalk subunit P2)
- MYO1B (myosin IB)
- CNOT1 (CCR4-NOT transcription complex subunit 1)
- RPS16 (ribosomal protein S16)
- HNRNPH1 (heterogeneous nuclear ribonucleoprotein H1)
- FBXO42 (F-box protein 42)
- HNRNPD (heterogeneous nuclear ribonucleoprotein D)
- ARHGAP21 (Rho GTPase activating protein 21)
- BBX (BBX high mobility group box domain containing)
- INSIG2 (insulin induced gene 2)
- IGFBP3 (insulin like growth factor binding protein 3)
- SOD2 (superoxide dismutase 2)
- HSPA1A (heat shock protein family A (Hsp70) member 1A)
- C3 (complement C3)
- YBX1 (Y-box binding protein 1)
- HSPA1B (heat shock protein family A (Hsp70) member 1B)
- RPS19 (ribosomal protein S19)
- ARFGEF3 (ARFGEF family member 3)
- CHD7 (chromodomain helicase DNA binding protein 7)
- SETD5 (SET domain containing 5)
